KLHL12
Homo sapiens, CM4AI KOLF21J CRISPRi Gene Perturbation Atlas, Harmonizome

Up-regulated genes (281):
PLET1 BHLHE40 ZNF827 PROKR1 S1PR5 GSTA1 ACRBP FGF20 THSD8 B3GNT4 FAM9C DAXX ANKRD62 FLNC WFDC13 SPI1 FAM240C WNT3A FZD1 NFATC3 TNFSF9 BMP8A PROC OXTR AGBL1
TTLL9 DCAF4 BTC AZIN2 WNK4 ATXN1 TMEM243 FXYD2 MUC1 KLRF1 PABPC1L2B HBM BMP5 KIAA2012 HUS1B OR2H2 GLB1L ZBTB41 COL19A1 CACNG4 SLC38A8 HES2 MMP19 NPFF LPGAT1
TPPP C11orf87 PRDM6 GNG8 KCNQ1 ARHGEF38 ASCL3 NEURL1 SLC35D3 PKD1L1 ARL5C UEVLD SSR4 RGPD4 PAGE2B SLC22A14 GOLGA6C CD22 PLEKHG7 DEPDC7 CALML6 CEP295NL POU3F2 H4C14 SGSM3
HSD17B8 ANXA7 STK3 PPP1R9A DDI1 PDZRN3 FAM187B ZNF75A CFAP221 KLHL33 CRX DNAJB13 ARHGDIG CCDC163 CLEC19A BTLA MST1 DNM3 TTC23L FAM209B PAX7 ERICH6B RAG1 ALX4 SHOX2
OMD RGL4 C11orf86 PGR TEX35 B4GALNT1 P2RX5 CIAO2A NIF3L1 GRK4 LRTM3 VSIR EIF3CL SPACA5 SELPLG RUNX3 ARHGAP15 MYBPC3 RSAD2 SLC10A1 SLC15A5 PTPN20 SYTL5 BCAS1 NT5C1B
WFDC10B PGAM4 NDUFA6 NAT16 PRICKLE3 CBX8 UBE2L5 KL TEX55 NUPR1 GTPBP10 NCSTN MCM7 GCKR MEIG1 TOM1L1 SMIM36 NR1I3 FAM86B2 FAM161B CHIT1 SUSD2 AKR7L FOLR1 PHEX
CNGB1 PCDHGA2 TMUB2 EYA4 CHTF18 C7orf57 ATOH8 AQP8 TTLL8 IGFL2 ALG10B CORO6 ASAH2 PGLYRP1 EPHX4 DAND5 GTSF1 NUTM2E LILRB3 TFG MEIKIN TMEM225B CLC ADGB DND1
ISM2 FAM131B JCAD TLR3 SLC39A5 AGAP2 SEMA5A MYOCOS NGEF ECEL1 PCDHGB2 MYO16 NARS2 ADRA2A FAM76B DDX4 SOWAHB APOA1 KCNA2 LGALS9 POF1B PNMA5 LYVE1 PON1 GPR62
IL19 TAS2R13 SHISA8 MRPL57 DBX2 MIS18BP1 DCAF4L1 TMEM204 GRM6 NPIPA7 ADAM33 EXTL1 HIC1 CTRL CIMIP3 NONO ABO LAMA2 GPR26 PAX8 PRKACB KISS1 CYLC1 PDILT SIM1
PTPRT PKHD1L1 MAP1A RASD1 MAMDC4 PPP1R36 PGM5 OR4D1 IGIP SPATA13 SLC51B ANAPC2 ANGPTL7 CLDN34 MBP TCF7 CFAP119 C20orf204 BBS12 GPR150 BTNL3 TENT5D TCHP SPTBN5 IRX4
GGN AMD1 CHRNB3 DCAF12L2 IZUMO1 KCNE4 PRSS54 C1QTNF1 ALPK2 NLRP6 EPCIP DECR2 NANOS3 TMEM31 NCR3LG1 TPSB2 REC114 CDCP2 OTX1 RHCE ADAD2 ZNF496 AREG RASL10A DSTN
TCF20 ZNF784 SLC22A25 C18orf54 LRRIQ4 ZNRD2
